Organism: Homo sapiens
Source: Harmonizome dataset LINCS L1000 CMAP CRISPR Knockout Consensus Signatures
Set type: gene perturbation
Association: gene-gene associations by differential expression of gene A following perturbation of gene B
Measurement: gene expression by L1000 assay

Increased expression (249):
LAMP5, LY6E, TFPI2, KRT7, UCP2, HSPA1A, RPS4Y1, HOXC6, ADIRF, MSLN, PLAAT3, NVL, EEF1A2, HSPB8, TIMM17B, PLK1, LIMCH1, RGS5, CYBA, LSM5, ARHGAP29, GNG11, BGN, C7, ADGRG2,
CCN2, SKIC2, CYP4B1, NPTX2, PSCA, PLLP, TACSTD2, SCNN1A, CNPY3, CCNA2, DEGS1, FASN, INAVA, SCGB2A1, AQP3, GREM1, LAMB1, CPT1A, KRT19, GRB14, ESR1, ZNF185, ERBB3, DDAH1, HOXC10,
PDE10A, MGLL, L1CAM, CXCL14, COL16A1, ADGRF5, AMOTL2, GPX3, CSK, LAMA5, G0S2, AKAP8, AEBP1, EEF1D, MRPL12, PCOLCE, PNN, HMGA1, CLEC11A, MYBL2, C4BPA, POLR2I, NEFH, FZD2, HOMER2,
SLC20A1, BST2, PTGIS, THBS2, MYRF, NPY1R, NDC80, CCL19, KRT8, HAUS7, FUT1, TPPP3, MATN2, IGF1, EHD3, RUVBL1, GNAS, STK10, TPM1, SLCO4A1, PLPP2, CRP, NUP93, IRAK1, SLCO3A1,
RARRES2, DYNLL1, NNMT, NUDC, SLC16A5, KIF23, CD36, ISYNA1, CCND3, HSPB1, GTSE1, MAGEA3, CFH, FBLN2, SHMT1, WWC1, MELK, PQBP1, MMP1, HNRNPA2B1, KIF18B, TCIRG1, KRT18, LOC105375355, SMC1A,
TNNT1, CRISPLD2, S100A4, ATP5F1D, FCHO1, NELL2, CCL21, HMGN3, CD40, PPP1R14B, SORBS3, ELAC2, LGALS3BP, SNAP25, CIRBP, AURKB, TMC6, SGK1, IMPDH1, SRM, CFD, SLC43A3, MUC16, SLC35A2, TCN1,
USP22, ESRP2, AOPEP, ZFPM2, FRZB, MAGEA12, OLFM1, PLAAT1, PPP2R3B, SPAG5, NR2F2, FARP1, SEPTIN10, TMPRSS4, HNRNPA1, EIF2S3, FZD10, RET, PTPN3, PTGER2, NXN, LUM, FABP4, MOK, TGFA,
FANCI, RBM34, LSR, GAMT, ESPL1, TACC2, SLIT2, ELF3, DOCK9, TGFB1, DDX3X, PDGFRL, RRM2, CXCL12, TRIP13, CDC7, FADS1, OSBPL3, MID1IP1, PLEKHM1, PPP1R1A, TSPAN12, SNCG, TMT1A, DHCR24,
SLC39A8, TBC1D8, LTBP4, ITPR3, C3, C3orf52, COLEC11, SLC38A1, HNRNPM, DDX39A, FN1, BANP, RAP1GAP2, CRISP3, GPR17, EPHA2, MPZL1, ADGRE5, SLPI, FGL1, ACAT1, MAGEA1, ELK3, TBC1D9, C4BPB,
INPP5A, COL6A2, COL14A1, SERPINA5, MICAL1, TACC3, C9, PAFAH1B3, PLXNB2, NSD2, ITIH5, PKN1, CPB1, FXYD5, HNRNPD, TYMS, ZMIZ1, TIMP1, ACSL1, CPSF6, CACNA2D2, EPS8L1, SLC3A1, PODXL

Decreased expression (250):
LTF, SLC16A1, TUBB2A, FCGBP, CSRP3, CD59, FABP7, ALOX5AP, CHI3L2, XIC, TIMM22, COL4A5, EFNB2, SLC26A3, MXI1, GPM6B, COG5, TNFSF10, STK38L, CPA3, RAD23B, HERPUD1, DRC9, EREG, SERPINE2,
DNAJB9, ELL2, SIRT3, SELENOP, SAT1, SCRG1, CLDN8, SLC26A2, AK4, MMP12, HPGDS, SLC15A2, CLCA1, GFAP, SSBP2, PADI2, ID4, TXNIP, SLC1A3, TOX, CLCN3, GALNT1, BCL2A1, TMEM158, ZNF91,
TREM1, LTBP1, PI3, REEP5, EDEM3, NDFIP1, KCNJ2, GLIPR1, RRAGA, CHPT1, RELB, TSPAN31, SOX9, SLC2A5, GNA13, GPM6A, SI, ZG16, PIGR, GDE1, SLC12A2, CAMK2N1, IKBKE, ATG5, AQP4,
CHI3L1, TARBP1, HPGD, MS4A12, TYRP1, GLUL, RNASE1, CXCL10, VSIG4, OAT, SYT11, F13A1, CHKB, GJA1, COG7, SPINK4, CNTN1, RNF167, PTP4A1, TNFSF4, TACC1, ETHE1, SOD2, CPD, PEA15,
TKTL1, KRT6A, CXCL13, RIOK3, SATB2, PSMD10, DAZAP2, CD86, TRAF1, CDH17, IRS2, KLF9, PDE4B, GARS1, REG3A, BTN3A1, SGPP1, BIN2, AUTS2, SPTSSA, PBXIP1, CCR7, STOM, KIFAP3, ADORA2B,
PTPN7, NIBAN1, ADGRE1, DENND4C, MKNK1, CA4, OLFM4, GIMAP5, SOSTDC1, KRT5, TRMT2B, ZNF395, COQ8A, AHCYL2, AP2B1, FXYD3, RASGRP1, GSAP, SMAD5, CASP1, CD2, ENO2, FEM1C, IDS, TGFBR2,
P2RX4, TLK2, CD177, LRRN3, GYPC, PDP1, SLC39A14, F3, GADD45G, ENTPD1, CAPRIN1, ATXN1, ARHGEF3, FAM117A, CLCA4, ADAMDEC1, CST7, NEDD9, ROPN1B, H1-0, BPGM, PNRC1, NRCAM, CD48, ITK,
IGFBP5, SSX1, KLF10, ADPRM, ACP6, MGAT4A, CLDND1, PDHX, HMGCS1, RALGDS, CD9, FMO5, MGST3, MPHOSPH8, HILPDA, IRF6, UQCRC2, NOX1, LCK, PRF1, SNCAIP, PTPN22, CARMIL1, TNC, TAL1,
HLA-B, GPC4, REL, ATP2B4, ABAT, PELI2, TFDP2, DIO2, RUBCNL, IL2RB, NAMPT, GPR37, DLST, SH3BGR, AREG, IFITM1, CD3D, FOSL2, ZNF184, GASK1B, CEACAM1, C1QTNF3, CD3E, DHX40, ALDH6A1,
ZFP36L2, JAM2, FGFBP1, DDIT3, S100A7, GPA33, MAP1LC3B, SLC17A5, CORO1A, MS4A1, SLA, PLP1, LTA4H, PLAU, FMO4, CAPG, MAN2A1, NR4A3, PEX12, HEPH, CASC3, LGALS3, PTPRZ1, IRF1, NCF4

Gene set: EDNRA
endothelin receptor type A. This gene encodes the receptor for endothelin-1, a peptide that plays a role in potent and long-lasting vasoconstriction. This receptor associates with guanine-nucleotide-binding (G) proteins, and this coupling activates a phosphatidylinositol-calcium second messenger system. Polymorphisms in this gene have been linked to migraine headache resistance. Alternative splicing results in multiple transcript variants. [provided by RefSeq, Oct 2009] (NCBI Entrez Gene Database, 1909)
Link: https://ncbi.nlm.nih.gov/gene/1909
